Organism: Homo sapiens
Source: Enrichr library LINCS L1000 CRISPR KO Consensus Sigs
Set type: genes differentially expressed after knockdown, knockout, mutation or overexpression of the named gene
Resource: https://maayanlab.cloud/sigcom-lincs/#/Download

Up-regulated or higher (248):
ABCD3, ADAMTS1, ADCY9, ADGRA3, ADGRL2, AFP, AGL, AGPAT5, AHCYL1, AKR1C1, AKR1C2, AKR1C3, AKR7A2, ALCAM, ALDH3A2, ANKMY2, ANKRD10, ANKRD11, ANKS1A, ANXA3, APBB2, APMAP, APOA1, APOA2, APOB,
AR, ARB2A, ARID1A, ASPM, ASXL2, ATMIN, AUTS2, AZU1, B4GALT5, BASP1, BCAM, BEX1, BPI, C2CD5, CADM1, CAMP, CAV1, CAVIN1, CBX1, CCDC86, CCL2, CCP110, CDKN2C, CEACAM8, CFD,
CHD7, CLC, CLGN, CLU, COBLL1, COL1A2, COL4A5, COL4A6, COMT, CPA3, CRKL, CSGALNACT1, CST3, CTSG, CYP4B1, DCLK1, DDAH1, DEFA4, DGCR8, DHCR24, DLG1, DLK1, DNAJA3, EIF4G1, EIF4G3,
ELANE, ELOVL5, ELP1, EXTL2, FBLN1, FGFR3, FGG, FNDC3B, FOLR1, FUCA1, FUT8, G3BP1, GABRE, GATA2, GNA11, GNG12, GPC3, GPD1L, GPM6B, GRIA2, GSTA1, GSTA4, GSTM3, GYG1, HDAC4,
HHEX, HIC2, HLTF, HMGCS1, HMGN3, HNRNPR, HSD17B4, HYOU1, ICMT, ID1, ID4, IDH1, IFT57, IRF2, JCHAIN, KANK1, KANK2, KAT2B, KAZN, KCNK3, KIF11, KIF18B, KIF1B, KIF20A, KIF5B,
KMT5B, LAMA5, LAMC1, LAPTM4B, LDOC1, LEF1, LEPR, LGR4, LIMCH1, LRIG1, LRRC17, LTF, MAGEA12, MAGEA3, MAGEA6, MANSC1, MAP7, MARCKS, MATN2, MECOM, MECP2, MEIS2, MGAM, MMP2, MPRIP,
MPZL2, MS4A3, MSANTD2, MTCL1, MYCBP2, MYLIP, MYO5C, MYOF, NADK, NECTIN3, NETO2, NOTCH2, NPTN, NR2F1, NR2F6, NTRK2, NXN, OLFM4, P2RX1, P3H2, PAFAH1B1, PANK3, PBX1, PBX3, PCDH9,
PCP4, PDGFD, PDZRN3, PGC, PGD, PHACTR2, PIGB, PLA2G4A, PLAGL1, PLAGL2, PLPP3, PMP22, POGZ, PPP1R3C, PPP3CA, PRAME, PRG2, PRKCA, RAB2A, REEP1, RERE, RNASE2, RNASE3, RPS6KA5, RTN1,
S100A12, SC5D, SCGB1D2, SCRIB, SCUBE2, SERINC5, SERPINI1, SETBP1, SH3BGRL, SKP2, SLC26A2, SLC35E2B, SLC36A1, SLIT2, SLPI, SMARCA1, SNTB2, SOBP, SPEN, SPG11, SPOCK1, SQLE, SRD5A1, STK39, TBC1D9,
TBC1D9B, TBL1XR1, TCF4, TENT5A, TGFBR2, TMED5, TMEM45A, TNS3, TP63, TPSAB1, TPSB2, TRIO, TSPAN6, USP48, UTRN, VLDLR, WFS1, WWTR1, XCL1, YAP1, ZMIZ1, ZNF423, ZNF512B

Down-regulated or lower (246):
LAMB3, PLGRKT, RBM3, GYPC, PELI1, INHBA, HERC5, KLK10, SPON2, IFIT1, BCL2A1, TRIM22, IER5, DDIT4, MUC5B, PADI2, UFM1, TNIP1, RNF125, VNN1, BCL11B, ZFP36, HEY1, GRB7, FCGBP,
ACAA2, OAS3, TNFSF10, KLF4, HOPX, CGRRF1, TFF1, MRPS16, KLF6, LGALS1, VPS37B, LAMP3, SUGCT, RFTN1, PLAU, EZR, RAMP1, GABARAPL1, CTSD, KDM5D, F3, SIK1, IVNS1ABP, TICAM1, ACOT9,
PSAP, GMDS, UROD, THBS2, ARHGEF6, TOMM20, LEFTY1, CIAO2B, LPL, PDZK1IP1, LSM5, CLDN10, PMAIP1, MCOLN1, KDSR, CD52, DDIT3, CYP1B1, CHL1, TNFRSF10B, CYP3A5, IFITM1, EGR2, CD3D, RGS10,
MAFF, TFPI2, LPXN, TSPAN8, OPTN, PPP1R15A, BEX4, AREG, SIRT5, PLK3, ATF3, OASL, IRS2, DDX60, IFI16, SELL, CD27, EFNA1, R3HDM4, BBOX1, RIOK3, MXRA5, CLDN7, TMEM176A, CCN2,
IFIH1, DSE, PODXL, ETFB, RAB11FIP1, ATP6V1F, CRYAB, PHLDA2, S100A10, THBS1, MUC5AC, PIPOX, CXCL8, MDK, AQP9, CDKN1A, BAALC, LTB, G0S2, RSAD2, KLF2, DMTF1, IFI27, IFI44, HSPH1,
TMEM176B, LAMC2, SPINK4, MX2, TBC1D15, RPS4Y1, ACP5, SLC25A6, MUC2, IFI6, UPP1, ISG20, COG7, HMGA1, GAPDH, PLIN3, CD55, TNFAIP3, HERC6, CRABP1, CA2, GOT1, LIF, BSDC1, KMO,
SP110, F2RL1, GSTO1, MFAP3L, TGFA, RPL36, LCK, ASS1, TSPAN1, AOC1, ZMAT3, TAGLN2, GABRP, MAL, UBE2S, RTP4, EGR3, CREM, BHMT2, HBEGF, RASGRP1, PSMD13, ARPC3, PLA2G4C, GPR137B,
DSP, RPS9, IFI44L, EVI2A, CHMP1B, USP18, ECM1, UBE2L6, OAS2, BAMBI, IKBKE, IRF7, CD48, ZNF3, BPHL, DNAJB1, ASPN, TCIM, DDX3Y, SAP18, PHF11, S100A14, AKIRIN1, SERPINB1, NFIL3,
OAS1, OGDHL, CCL20, EIF1AY, EEF1A2, INAVA, RARRES2, AHNAK2, ADH1B, PROM1, LGALS4, MCL1, IL1RN, IFIT3, ARMCX1, ITM2C, DHRS9, VAMP8, ZNF277, HSPB1, CDO1, TUBB2A, GPX1, IL32, MVP,
IER3, TUBB6, COL10A1, DEFB1, TUBA4A, MX1, REG1A, PSMD3, MYL12A, COX4I1, ACTA2, TUBB2B, VCAN, IL6R, CXCL2, GUK1, CYTIP, RHOH, TMED9, PSMB9, ISG15

Gene set: FCRLA
